Cistromic Re-Programming Truncating Gata3 GSE122848 2
Homo sapiens, Enrichr library RNAseq Automatic GEO Signatures Human

Study: GSE122848
Set type: genes differentially expressed between conditions of a GEO RNA-seq study

Up-regulated or higher (250):
KRT4, FAM20C, UPK2, SYTL4, ZKSCAN1, PLEKHS1, SAT1, IFIT5, TUBB3, DHRS3, PSAT1, SEC14L2, ALDH3B1, AFAP1, FGD3, ITM2C, LENG9, GLIS2, CNP, AC008522.1, IZUMO4, SLC49A3, TBC1D1, CAVIN1, SLC43A1,
FADS1, TINAGL1, ATF4, ELF3, LMO4, ADH1C, IRF9, MMEL1, KLHL5, RBM20, DNAJC25-GNG10, SCD, PLEKHB1, CAPN2, AGPAT4, ATP8B2, CXCL12, GRIK3, SEMA3F, DKK1, APOE, CRIP1, PDPR, IFITM1, COL5A1,
AZGP1, PLEKHA2, STAT3, RP11-124L9.6, NXPH3, MTRNR2L10, ITGA5, PEX11A, MELTF, DENND2C, AZGP1P1, ORAI3, HYAL1, CITED2, CEBPB, TNS3, TYMP, SDR16C5, S100P, HLA-B, SYT8, NMB, SECTM1, PARD6A, CCN5,
SOX9, MPPED2, PITX1, CLDN7, PROSER2, STON1, GPR68, BMPER, MAF, NOXO1, RASSF5, DMKN, SRGN, SPMIP4, SULF1, GPRC5C, PMEPA1, PLCD3, L3MBTL3, EDN2, OPTN, BTG2, MTRNR2L4, ESR1, EPAS1,
GPRC5A, FAM167A, FMOD, EID1, SOAT1, WBP1L, MYO18A, CTSH, ULK4P3, RAC2, YPEL4, HR, WLS, HS6ST1, IFITM2, SLC5A1, CLCN2, ARPIN, SEPHS2, PRKCD, FGFR2, FGFBP1, AKAP1, MGST1, CP,
DDIT4, PADI2, KCNK15, ASNS, C1orf21, ARFRP1, SH2B3, CCNJL, NCMAP, NUPR1, NR5A2, SLC2A4, TCF7L1, PIK3CD, SLC7A5, AUTS2, EFNA5, DSTN, CLIC6, BEX2, RBPMS, CDH3, EEF1A2, CDC42EP3, MSRA,
AARD, DEGS1, PRDM11, LMTK3, GABARAPL1, IGFL1, SLC1A5, PDCD4, SLC6A9, DLL1, PGCKA1, CD36, GYG2, C2orf72, OLR1, MARCKS, GOLGA7B, CLDN1, SCAMP5, RAB26, ARPC1B, PAPSS2, GJC3, UPK3B, WWOX,
CYP4F22, THBS3, GALNT14, SRI, ST8SIA1, MB, C17orf107, KCNJ5-AS1, EHF, NINJ1, FLT4, PLCE1, KCTD11, CD276, RASD2, ITGAL, RUNX1, DHCR24, MBOAT1, RSU1, PDE8B, FBXO32, HOXC6, CACNB3, MTRNR2L6,
MTRNR2L8, HOXC4, SLC3A2, IGFBP6, UNC93B1, C14orf132, PGPEP1, LDHD, SERPINA1, CTSD, STOM, DDIT3, ACP2, MESP1, NANS, GPNMB, CCDC50, ST3GAL2, TRIM25, SCNN1A, MMP11, LTBP1, ANK2, NR2F2, ELOVL5,
PANX2, ARSJ, CORO2A, CCDC3, JCAD, CLCN4, TM7SF2, KCNK5, CBFA2T3, TLCD1, SLC5A5, IFRD1, IFI6, SIPA1, PCYT2, CAMK1, CRISP3, NEK8, SLC25A45, EGF, CPAMD8, KCNN4, CSTB, LAMB3, NDN

Down-regulated or lower (250):
BCL6, AOC1, EML1, PDZRN3, ABCC11, TMEM40, PRAG1, RBPMS2, CNTFR, MICB, DERA, ABTB2, STMND1, ACER1, TMTC1, CCN1, NECTIN4, KALRN, SRCIN1, SYT12, RBM11, CCND1, CIPC, AMFR, INPP5J,
S100A10, RAB4B, TWIST1, BRI3BP, SFMBT2, CEP85, PLXDC2, HSPB8, SHISA2, PLXND1, SIDT1, GDI1, KIAA0930, PTPRJ, LMX1B, IER5L, ALDH3A2, SLC24A3, MPP2, SIPA1L1, COL4A6, CRYBG2, FGFR1, FAM110C, RAB11FIP4,
IGDCC3, TSHZ1, GPR27, PDE4A, DACH1, L1CAM, ATIC, CRABP1, TESK2, OSBPL6, PPP1R3D, DUSP6, TTC9, RIMKLA, KCNS3, COL1A1, AREG, PDE7A, TACC2, PTPN21, MMP16, RASL11B, IRX2, GFRA1, APLP1,
FAM110B, CHST11, CARD14, SLC5A6, VSIG10L, LONRF2, TLN2, INSM1, SPHK1, STX3, NPTXR, ABCC13, KDM4B, BNIPL, AMIGO2, TMEM45B, DIP2C, GRIK4, ATP1B1, SLC27A6, DTNA, ANO1, GRHL1, MMRN2, NES,
CHPT1, LMOD1, RHOBTB3, IRX3, ABLIM1, KDM1B, JUN, QSOX1, CASTOR1, MNX1, SMARCA2, MS4A15, CAB39L, MPHOSPH6, SASH1, ABCC5, TRERF1, LRP8, MGLL, WDR62, CLSTN2, PCED1B, ARHGEF26, HES6, VDAC1,
THRSP, CSNK1D, DENND5B, EPB41L4B, CASZ1, SOWAHA, RGMB, ABCG1, EXT1, IGSF8, ASRGL1, SPIRE1, KCNK2, RNF43, PHLDA2, ARHGAP10, MAGED2, GALNT6, NCR3LG1, NAB2, HP1BP3, NBL1, FTO, GUSBP9, SNCG,
PRR15, ALCAM, HES7, ASCL2, TFAP2A, EGR3, RAB7B, STK39, DEGS2, IRX5, GFY, ACSS1, TPBG, PPM1J, MXI1, CAMSAP3, STXBP1, ALDH3B2, IGSF9, SNCB, VAV3, SEPTIN8, DGKD, MAP6D1, MEGF9,
ARHGEF37, ADAMTS15, ADGRB2, TRIO, OLFM1, HDAC9, TRIL, TUBA5P, ZBTB7C, ERBB2, SSBP2, PC, ICAM5, ZNF778, GPR157, THSD7A, PHACTR1, CHD7, DOT1L, WT1, KCNH2, TMTC4, CAMK2N1, COL26A1, KCNQ5,
RIPPLY3, HS6ST3, EPHA6, AC007325.2, OBSL1, ZFP36L2, MYH14, G6PD, RBM24, SYT17, DNAH5, BOC, ITPR1, MYC, PSD4, CACNG4, ENC1, SCAMP4, EPB41L3, GPR158, CBLN2, NAALADL2, YIPF1, DIP2B, LURAP1L,
GNAI1, ATP8A2, HMGA1, KCNJ8, KCNMB4, KIF13A, PLK2, APBB2, S100A11, GPR137B, GABRG2, GATA3, CCM2L, IRX2-DT, SLC16A14, CHN1, DLG2, CDH7, SCARB2, MSRB3, FRMD4A, ROR2, POU2F3, COL4A5, RIMS1
